Organism: Homo sapiens
Source: Harmonizome dataset LINCS L1000 CMAP CRISPR Knockout Consensus Signatures
Set type: gene perturbation
Association: gene-gene associations by differential expression of gene A following perturbation of gene B
Measurement: gene expression by L1000 assay

Increased expression (249):
NUDT9, HSPA1A, PROM1, KRT14, IFI27, CXCL10, NEAT1, FABP4, MFAP5, SLC38A1, TAP1, HSPA6, CFD, MAGEA3, CDKN1A, FN1, CRYAB, IRS1, KYNU, SLC31A2, CD55, PLXNB2, HSPB8, AKR1B10, CXCL11,
ALDH1A1, CA2, SPRED2, GCNT3, COG7, CMAHP, UGT2B28, MYC, IL32, CYP26B1, LYZ, MX1, HMOX1, MYO1B, SASH1, EIF5, DEPP1, MUC5B, ATP6V1C1, PDGFRL, ASPH, CSTA, MAFB, C3, SPARCL1,
CCNA2, LGALS4, SLC20A1, VWF, CCL8, GADD45A, NUPR1, ZNF706, RAP1GAP2, CPT1A, MUC5AC, TFRC, TM4SF4, RABEP2, XPO7, TRIB3, NT5E, CXCL9, HSPA4L, ATF3, HSP90AA1, ATP6V1D, RRAD, MRPL18, F2RL1,
MIR22HG, LAMC2, TAGLN, ACTG2, RGS5, ELK3, PAN2, MT1X, AKR1C2, CXCL13, PLXNA1, PLEK2, SGK1, HCRT, MSMB, IFI6, SLC2A6, HSPH1, MTUS1, IFNGR1, CP, FADS3, GPX3, PALLD, INPP4B,
ISG20, RND3, PARP12, COL15A1, NEU1, CXCR4, AREG, CLDN5, AHNAK2, CXCL2, SLC12A2, UBE2L6, BIRC3, MVP, STK39, MT1M, PKD1P1, CCND3, NOTCH2NLA, MET, PRSS3, AKR1C1, TCP1, TNFRSF10B, RGS16,
GAS6, KLF4, POLR3E, APOD, CYP1B1, SERPINB5, SAMD4A, TRIM22, MMP2, PIP, CAV1, PLA2G2A, KLF6, GPNMB, MGLL, MAP1LC3B, GLUL, IQCK, UBE2Q1, PERP, DPT, CHST15, TFF2, USP15, RSAD2,
PNN, UPP1, GLA, POLR2D, CSTB, ISG15, FGFR2, VEGFC, DNAJC2, GDF15, ADA, NCK2, AMDHD2, FZD5, CD44, NBPF10, CLEC3B, VPREB1, FABP5, STX7, SLC7A7, DUSP4, AZGP1, PSCA, ACTA2,
GPX2, PXDN, IER5, GAREM1, FHL2, NOLC1, SLC2A1, MLXIP, GDE1, NPC1, VNN1, MAGEA12, SH3TC1, CYP3A5, ASXL2, TMBIM1, SMAD3, BCL2L2, SOD2, UBFD1, POLDIP2, CLIC2, EFNA1, ABHD3, EGR1,
STATH, CDH5, HSPA4, REXO2, EPHA2, CCN2, TFF1, CHORDC1, DCLRE1C, ANXA4, SELE, JUP, H2AC6, NPIPB3, GSTM3, SDC4, CCL20, EEF1A2, HHEX, GOT1, NBEA, S100A8, DDX3X, CKS1B, FKBP4,
CCL19, ITSN2, TIMM22, GRK5, PHLDA2, ZBED2, SMPDL3A, CCNG2, DUSP5, SEC14L1, BPGM, SHC1, ARNT2, CYP1A1, THBS2, SIRPA, SGCE, LAMB3, BLNK, RGCC, JPT1, MICB, OSBPL3, PDGFA

Decreased expression (249):
DACH1, GRIA2, HERPUD1, TXLNA, RRS1, ID4, COL4A5, RNF167, FOLR1, OLFM4, ARID4A, PLAT, CCNA1, SRC, JCHAIN, SLC47A1, PDIA3, PCSK1, PTCH1, CST7, BMP4, ALOX5AP, PRG2, IFITM1, PAK1,
ACSL5, PCP4, CLC, ALDH3A2, RNASE2, PRKCA, MAP2K6, GATM, CDH2, PRKACB, RCAN1, DIRAS3, STAT3, GGH, HPGD, LGR5, MANSC1, ENO2, WIF1, PTP4A2, PADI2, WNT5A, NR1D2, CPA3, KRCC1,
PRUNE2, PPBP, MAGT1, NR2F1, RNASE3, MMP12, AQP3, CEP70, LAPTM4B, MEIS2, SSBP2, SOSTDC1, PRDX2, MS4A3, PKM, IFITM2, ERAP2, APOBEC3B, MMP7, PPA2, TPI1, BPHL, ESR1, TMEM158, SUCLG2,
SRGN, MTARC1, GPM6A, ACE2, RAD23B, TPSAB1, FCER1A, EIF3I, GGCT, SCD, LTBP1, SLC5A6, DENND2B, NTS, ALCAM, PBX1, KIF20A, CNN3, BASP1, CXCL14, EXTL2, ENPP4, CDH3, AKAP7, CFI,
SCNN1A, GPM6B, FAM120A, EMX2, DHRS11, P4HB, FBXO11, HSDL2, DUT, WLS, ATXN1, GNAS, FABP1, RNASE1, CD200, ATP1A1, LARS1, NPR3, SORBS2, POLR2L, RNF43, ERC1, CKAP4, DHFR, PRKDC,
CEACAM1, DNAJB9, ACSM3, FCN1, COPS7A, IL13RA2, NES, HAS2, SV2A, SLC26A2, TNIK, CD48, P3H2, USP14, TACSTD2, SKAP1, CTSG, CHD7, RFC2, NUCKS1, PLEKHB1, AMACR, CTSH, MYLIP, PDGFRA,
APOC1, EPHX1, PACSIN3, PSPH, CASC3, FAIM, ANO3, S100A12, RAPSN, ALG8, NCKIPSD, ENO1, ANXA6, MSX1, SLC16A4, NINJ2, C1R, ECI2, F2R, EPHA4, GLRB, ALDH6A1, DHTKD1, CCDC47, RPS17,
SCGB1D2, BNIP3, EDNRB, KLK5, SNRPD2, PSIP1, SORD, DCXR, RGS1, S100A7, RPS14P3, ICMT, CYP4F3, NDUFB1, SEC61B, AMMECR1, CDCA4, ADD3, PGAP2, HMGCR, PPM1H, PAH, RPS4Y1, ITGA8, FLOT2,
SPOCK2, DEGS1, AOC1, TMEM38B, PER3, CUL4B, ACP3, NR4A2, UGT2B17, SALL2, NDN, SIRT3, CRK, EPX, OLFM1, LEPR, LCN2, GUSBP3, CIT, RNASE6, GSTT1, CLNS1A, CYP39A1, BPI, RPL35,
AKR1B1, PTMS, THAP12, PRMT1, BCL2, RPS6KA5, CNR1, WFDC2, TACC1, LAGE3, PFN1, CRLF1, MPPED2, COCH, NDRG2, SSR4, MAP3K5, COQ2, IFITM3, ATP8A1, SEL1L3, NRGN, PITX3, PTGES

Gene list: DCSTAMP
dendrocyte expressed seven transmembrane protein. This gene encodes a seven-pass transmembrane protein that is primarily expressed in dendritic cells. The encoded protein is involved in a range of immunological functions carried out by dendritic cells. This protein plays a role in osteoclastogenesis and myeloid differentiation. Alternate splicing results in multiple transcript variants. [provided by RefSeq, Mar 2012] (NCBI Entrez Gene Database, 81501)
Link: https://ncbi.nlm.nih.gov/gene/81501
